Organism: Homo sapiens
Source: CM4AI KOLF21J CRISPRi Gene Perturbation Atlas, Harmonizome

Up-regulated genes (206):
ACBD3, ADAM20, ALG14, AMBP, AMER2, ANGPTL3, AQP7, ASCL3, ATP13A5, B4GAT1, BHLHA9, BIRC3, BOLA3, BORCS6, BRICD5, BTLA, C10orf62, C10orf67, C5orf58, C7, C9orf152, C9orf50, CALHM5, CCL25, CDKN2A,
CDKN2C, CETP, CFAP91, CHCT1, CHRNA2, CHRNA9, CLCNKB, CLEC1A, CLEC5A, CLRN1, CMKLR1, CNGB1, CNPY1, CNTNAP3C, CNTNAP4, COL20A1, CSAG1, DAPL1, DDX3X, DEUP1, DHRS9, DIS3L2, DNAAF4, DNAH8, DNAJB6,
DOT1L, DRC7, EFCAB12, EFHB, ELOVL3, EML1, ENTREP2, ERICH6, F2RL2, FAM163A, FAM181B, FAM228A, FAM25A, FAM81B, FAM90A11, FBXW8, FKBP1C, FPR2, FRMPD1, FSCN1, FUT5, FZD6, GATA1, GBA3, GFAP,
GLP2R, GOLGA6D, GP2, GPR75, GRTP1, GSDMA, GUCY2F, GYS2, H1-6, H2BK1, HBZ, HES3, HIGD2B, HLA-DPA1, HUS1B, IL17REL, IMPG1, INCENP, KLHL42, KLHL6, KRTAP5-7, LCN1, LCNL1, LDHC, LGALS4,
LGALS9, LHB, LIN7A, LPAR4, LRRC61, LRRC74B, LRRN4CL, LTB4R2, LY6G5C, LYL1, MAGEB17, MAPK11, MAPK8IP2, MBOAT4, MLN, MOB2, MS4A5, MTPAP, MYH7B, NDST4, NHLRC4, NICOL1, NLRP3, NOTCH2NLB, NPTX1,
NPTXR, NR5A1, NRN1, NUTM2F, NYX, OR2A5, OR2B6, OR52N4, OR6B1, OTUB1, P2RX5, PATE4, PATL1, PCDHAC2, PCDHB7, PISD, PITRM1, PIWIL3, PLA2G4E, PLIN1, PMCH, POU2AF1, POU3F3, PP2D1, PYHIN1,
RAPSN, RBP4, RBSN, RETN, RGS4, RLN1, RSRC1, RTN4RL1, S100A2, S100B, S100Z, SAA1, SAMD5, SDS, SDSL, SEMA4D, SERPINA11, SERPINA5, SHROOM3, SIGLEC15, SLAMF1, SLC12A4, SLC46A2, SLC6A13, SLPI,
SPICE1, SPINK6, SQOR, STMN4, TACC2, TAS2R41, TCEA1, TEX13C, TEX48, TMCC1, TMEM100, TMEM237, TMEM45B, TNIP3, TOP1, TPH1, TPTE, TRIM13, TRIM7, TRPV6, TXNRD3, UBA7, WDR55, WDR64, WFIKKN2,
ZC3H12D, ZNF280A, ZNF426, ZNF541, ZNF599, ZSWIM6

Silenced gene: COQ10A
